Organism: Homo sapiens
Source: ChEA3 benchmark signatures
Content: genes that go down after a single transcription factor is knocked out, knocked down or overexpressed (GEO study)

Genes (139):
FTL, BSG, TCIRG1, HDGF, SLC7A5, SLC75A1, P4HB, CD81, HLA-B, ALDOA, H3-3A, ACTB, ERP29, TMSB10, COL9A2, IFITM3, ARPC5, S100A11, IFI44, IFI30, STING1, TAGLN2, HYAL3, YARS1, TPP1,
RNASE2, TMSB4X, GLO1, TSPO, CDKN1A, PPT1, GUK1, LMAN2, PPIB, SHMT2, TPM4, CDK5RAP3, DPYSL2, LY6E, PABPC1, FCER1G, B2M, MYL6, MSN, HSPB1, IFI6, TAPBP, ARPC1B, COMT, CAPZB,
HMGN1, WARS1, MT-CYB, ALAS1, CD99, HLA-C, MTRNR2L12, PDIA3, RHOA, RPLP1, IFI27, RPL22, MYO1G, UCP2, CALM3, PKM, INSIG1, ATF5, TOX4, MYL12A, MT-ND1, NUCB1, COTL1, PSAT1, ATF4,
OS9, CCL5, CFL1, PTMA, LST1, XBP1P1, MT-ND5, CD74, SQSTM1, MTRNR2L8, CST3, GRN, FDPS, MFSD2A, HMGCS1, ASS1, AZU1, PLEK, SHISA5, SLC6A8, MACROH2A1, OAZ1, AGXT, GSN, CHI3L1,
TIMP3, ELANE, SH3BGRL3, SLC22A5, PLD3, GARS1, SREBF2, CTSB, CAP1, ITGAX, FCGRT, TRIB3, AP1S2, RPL39, MTRNR2L1, UBC, MT-ND4, TPM2, PPIA, SMN2, PHGDH, AARS1, S100A4, SRGN, MT-ATP6,
VEGFA, MT-ND2, FADS2, CLEC11A, CTSD, YBX1, IL4I1, IFITM1, ITGB2, LGALS1, HLA-A, FTH1, STMN1, LGALS3BP

Experiment: SETDB1 KD THP1 HUMAN GSE103409 SGRNA9DAY4 RNASEQ DOWN
